# GSE94814_2_v_3_reck_mouse

Organism: Mus musculus (genes given as human orthologs)
Source: Harmonizome dataset RummaGEO Gene Perturbation Signatures
Set type: gene perturbation
Association: gene-gene perturbation associations by differential expression of genes across RNA-seq samples from NCBI GEO
Measurement: gene expression by RNA-seq

wt cortex strain mixed age p0 wild type brain vs reck vko subcortex strain mixed age p0 vascular ko flex2/îx94ex1 tie2cre brain (RummaGEO, )

Increased expression (672):
NXPH4, GPR17, KLHL1, HOXA4, UNCX, ATOH7, EVPL, LZTS3, PPP1R1C, LNX1, PHYH, NSF, PATJ, TMEM176A, UCMA, GYG1, FAM216B, IRX4, VSNL1, IFITM10, FUCA2, NPAS3, STX17, TAL1, NDST4,
CTXN2, SESN3, QKI, MMD2, HNMT, EMP2, HTR7, MBP, RASD2, RASGRF2, RASGEF1C, TFAP2D, EDIL3, ANKRD55, NEFM, CEACAM16, LIN28B, VAPB, SLC27A2, TEKT5, SLC4A10, FAM149A, NAP1L3, HOXA2, RET,
SNX8, CCNE1, INPP5F, ZWINT, ZNF641, ESRRG, PGM1, BARHL1, EPHA10, SUSD4, TMIE, KCNE5, DNAJC6, CD55, NKX6-2, GBX2, EVX1, AGTR2, ANKRD34B, OPRK1, SMAD9, PPP1R3D, LYNX1, SMIM10L2A, GABRA3,
CHAC1, PREPL, LDAF1, PAQR8, NEURL1, RHBDL1, PACRG, GPHN, NBDY, CYP4F22, ECPAS, HOXC4, FRS3, TH, HECW2, FFAR4, PNOC, SKAP2, SLC35G2, FMO4, SLC6A9, S100B, MAGEL2, RIT2, LHFPL3,
NGFR, ELOVL4, POU4F2, DSC2, SLC6A5, SLC6A2, KLHL13, DMAC2, NAAA, ADCY7, FAM184B, FLYWCH2, SLC6A7, BRINP1, PAX2, NELL1, FNDC5, CDH6, GUSB, CHRNA3, ENPP5, ATP1B1, TIMP4, NAPB, CADPS,
LRTM2, HPCA, CEND1, SERPINI1, VSTM2L, OLIG1, CLMB, SLC9A7, DYNLRB2, ARHGAP24, TSPAN2, PAX7, SUSD1, EDNRB, AHI1, SDC2, RFTN1, EXOC3L2, PWWP3B, NXPH1, AMN, GSTK1, PENK, MEDAG, NHLH2,
ZBTB46, ARMH4, TTLL9, CBLN1, NCEH1, RASA4, FXYD7, APOE, CYGB, NAP1L5, KCNA6, ATP13A5, RBMS3, HSD17B8, PLD6, SELENOP, NEFL, CLEC1A, CNP, CDKL1, GHRL, FLT3, PCP4, C14orf39, ABCA5,
C1QL2, ZNF483, FERD3L, DPP10, DTD2, HDAC11, DOCK10, SLC41A2, PDGFD, FSTL5, AS3MT, INPP4B, ACP7, CFAP97D2, SNX30, DECR1, MAB21L2, DMAC2L, NEGR1, ZDHHC22, RHOQ, TUSC3, INPP5A, SCN7A, SYT3,
RRAGB, OLFM1, RASSF4, DPY19L4, POU4F1, RESP18, TPH2, GFRA1, PAX5, PLEK2, CLDN10, SLC22A4, CTSS, MAG, GABRG1, ARHGEF15, MRNIP, PDXK, NCALD, TMEM18, ADGRG2, NRSN1, ECI1, DTD1, SNRPN,
CA2, RASGRP2, SCG2, GARRE1, KCND2, MGLL, ASIC4, OTP, SLC17A8, LAMP5, ZPBP, SLC1A6, ADCY8, TMEM255A, APPL2, ALDOA, PKP2, MYO6, PAPPA, GM2A, FBXO34, PDE1C, SYT2, ARHGAP22, RHOV,
SPSB4, CELF6, CDH22, RPAP2, SLC25A18, UNC13C, CKMT1B, PLEKHA2, PIGK, CCDC184, HEBP1, PHOX2B, CHRNA6, DACH2, GNAZ, ETNK2, DLK1, RTKN, MSI2, TMEM38A, HSPA4L, SHD, PPM1K, KANK1, ZMAT4,
JDP2, BFSP1, MAB21L1, ID4, RAB27A, SLC17A6, GMPR, MAGED2, CA10, HOPX, DNAAF11, GLRA1, CARTPT, CDKN1A, LMX1B, VDAC1, LDHB, LAMP2, GPX3, CYP26B1, SLC35F4, ADAMTS10, SGCZ, FAM184A, CPTP,
C1orf216, TMEM117, ADCYAP1, USP29, TMX2, LGALS8, SERPINE2, RFTN2, GBE1, DMRTB1, CDH23, POU6F1, GPRIN3, MAP3K19, MYRIP, FOXA1, EBF2, CCDC190, GLRX, C1QL4, GGTA1, LGI3, KCNS2, DBI, GUCY2C,
GPRASP2, LGR4, TOM1, NALCN, DUSP26, TSPAN15, PLPP4, PLXDC2, PRPH, SLC18A1, NGB, DZIP1, NTNG1, TRPC3, FLOT1, UFSP1, MMUT, HAP1, ATP6V1G2, LHX5, CREG1, SELENOM, NKX2-4, NALF1, EHD3,
CACNG2, RAB6B, FHL1, ALDOC, PITX2, TMEM91, SLC5A7, LRRCC1, DIPK1A, PCBD2, OCRL, PAX8, PSPH, KRT222, BTBD17, LRRC3B, BTBD3, ATP6V0E2, GAS2, TMEM229A, HCRTR1, HMOX1, BAALC, IRS4, DLL3,
HOXA6, NHS, TSPAN17, FAM217B, PMCH, CREG2, PLAAT1, OTX2, LGI2, HBEGF, OGFOD3, GATA3, RCAN2, PDZRN4, KCNIP1, ST8SIA6, SMOC1, KLHDC8A, AQP4, C1QL1, TTPA, TCERG1L, NCAM2, EBF4, SYT17,
LUZP2, SYT13, MCHR1, SLC39A12, NDRG4, HOXD4, GATM, SLC30A3, ZBTB4, VAMP8, NEFH, MAPK9, ASRGL1, DBNDD2, NKX2-2, MEIS1, SLC6A3, FOXB1, TRAF3, CALY, CD83, PPT1, PMFBP1, C1QTNF4, RCAN3,
PTF1A, TSPYL4, B3GALT5, TRH, VWC2, RIN2, HOXB5, ENO2, MARVELD2, CACNB2, KCNC4, ANO5, DRGX, PEX7, VAT1L, CA8, DNAJC27, BARHL2, CDH7, IRX6, TTC6, LHX9, SFRP2, ESRRB, FBXO44,
KCNIP4, GCH1, GRIA4, EN2, CHRM2, RETREG1, TTYH1, RAMP1, ARHGEF33, HOXD3, MICU3, ENDOD1, HOXA3, RIMS3, PCDH9, LBX1, CHRM3, FOXA2, PLEKHG6, EPN3, HOXB3, KCTD8, VAMP1, SLITRK6, PALS1,
ANAPC15, DUSP22, SOX14, SLC7A10, NOVA1, CBLN4, PLCB4, HOXA5, TAC1, TM4SF1, PHYHIPL, IFTAP, ACSM5, CNTNAP5, CDA, CARD19, DDC, ABLIM3, HOXB6, CDH18, CPNE7, REEP5, TCIM, ISOC1, CALCR,
SLC6A4, SHC2, RGS8, DZANK1, GRID2, DACH1, CLYBL, SNCG, PIRT, PHLDA3, BRINP3, NKX6-1, BNC2, SLC26A1, IL11RA, BCL7C, CAMK2N1, ZBTB8B, KIAA2012, SPATA6, GRIN3A, AIFM2, SEC14L2, CYSTM1, PRUNE2,
AMIGO2, ERRFI1, ACHE, IRX5, EPB41L4B, MYORG, AGGF1, CALB2, SYTL2, IL13RA1, DEGS1, FOXP2, CHRNA4, CALCRL, HOXB4, EN1, SLC24A3, ENPP6, NUDT18, SFXN5, LBH, UNKL, MAVS, PGM2L1, TMEM151A,
EVX2, SPOCK3, HS3ST5, BCAS1, TMEM266, GALT, KCNH6, CBLN2, SYN2, DUSP10, CD63, HEXB, TCF24, ZNF853, NACC2, NAP1L2, DPF3, SLC7A3, ADORA2B, SHROOM2, POU4F3, PITX3, GPR139, WNT3, DRC8,
RORA, NDRG2, SDSL, OLIG2, TAFA4, TMX4, MGAT4C, PCDH17, PTPN5, IRX3, IRX2, CAMK2D, MRPL27, PRKCB, FBXO2, ARMCX6, TMEM128, LHX1, PAX3, OPTN, CCDC27, CHPT1, TMCC3, CCDC85A, HABP4,
RND2, NECAB2, PID1, DBX2, FZD10, SPAG6, HOXC5, CNTNAP1, RGS10, NUDT15, ADHFE1, ZNF521, NUBPL, PDLIM3, IMPACT, CNPY1, NKAIN4, PCBD1, TLX1, CROT, VSTM5, SLC9A6, GREM2, CCDC3, TFAP2B,
SHOX2, GPR153, CD70, S100PBP, MGST1, ASB4, DUSP3, TMEM163, PLOD2, UTS2B, UGT8, TCTA, MEGF11, CALCA, LMX1A, SGCB, LHFPL5, HOXB2, SCML4, SLC2A3, GALR1, GDPD2, ADRA1B, PCDH7, ZCCHC12,
PLA2G7, DDT, UNC5C, GALNT16, RWDD2A, SNCB, ITGB5, IRX1, GJD2, ATP13A4, ADAMTS5, PVALB, NEK7, GNG4, RASSF6, PAMR1, ANKRD9, GNG12, GRM4, DENND2B, OPRL1, CHCHD10

Decreased expression (948):
ABCA12, ABCB11, ABHD17C, ABI2, ABL2, ABRACL, ACER1, ACTN2, ACVR1, ACVR1C, ADAM10, ADAM19, ADAMTS3, ADAMTS7, ADAMTSL2, ADD2, ADGRG3, ADGRL2, ADNP, ADORA2A, ADRB1, AFAP1, AFDN, AFF2, AFF3,
AFF4, AGO1, AHCTF1, AHRR, AIM2, AKAP9, AKNA, AKT3, ALDH1A3, ALDH1L2, ALX3, ALX4, AMER2, ANAPC1, ANGPTL3, ANKHD1, ANKRD17, ANKRD27, ANKRD40CL, ANKRD63, ANO3, ANPEP, ANTXR2, APC, AQR,
ARB2A, ARHGAP21, ARHGAP28, ARHGAP29, ARHGAP32, ARHGAP42, ARHGEF2, ARHGEF7, ARID1A, ARK2C, ARL4D, ARNT, ARPP21, ASCL1, ASH1L, ATAD2, ATAT1, ATF7, ATM, ATP13A3, ATRNL1, ATXN1, AUTS2, AVPR2, B3GALNT2,
B3GAT1, BACH2, BAZ1A, BAZ1B, BCL11A, BCL11B, BCL6, BCL7A, BCORL1, BEND3, BHLHE22, BICRA, BICRAL, BIRC6, BMP3, BPTF, BRD3, C14orf180, C1orf146, C21orf91, C4orf50, C4orf54, CACNA1C, CALN1, CAMK1D,
CAMK2A, CAMK2B, CAMKK2, CAMKV, CAPN15, CASP2, CASS4, CBFA2T2, CBLB, CBX2, CCBE1, CCDC88C, CCND2, CCNJ, CCSAP, CD22, CD276, CD3D, CDC40, CDCA7, CDH2, CDK13, CDK19, CDK5R1, CDK5RAP2,
CDK6, CDKL5, CDON, CELF1, CELF2, CELF3, CELF5, CEP128, CEP170, CERS6, CHD3, CHN2, CHRM1, CHRM4, CHSY3, CIITA, CIMAP1A, CLDN20, CLDN3, CLIP2, CLSTN2, CMKLR1, CNIH3, CNKSR2, CNOT3,
CNTN2, CNTNAP3, COL12A1, COL19A1, CORO2B, CPAP, CPNE4, CPNE6, CPSF7, CR1L, CRACD, CRAMP1, CREB5, CRLF1, CRYM, CTTNBP2, CTXN1, CUX2, CXCR4, CYRIA, CYTH3, CYTIP, DAB1, DACT1, DAPK1,
DCAF13, DCPH1, DCX, DDI2, DDN, DDX21, DDX51, DET1, DGKG, DGKH, DGKI, DHX33, DHX9, DIAPH3, DIDO1, DIO2, DLGAP1, DLGAP2, DLGAP4, DLX1, DLX2, DLX5, DLX6, DMRT2, DNAH5,
DNAJB5, DNAJC1, DOCK7, DOCK9, DOK5, DPF1, DPH6, DPP9, DPYSL5, DRAXIN, DRD1, DROSHA, DSC3, DSCAML1, DYNC1I1, DYRK2, E2F7, EDARADD, EDEM1, EFCAB5, EFCAB6, EFNA4, EFNB1, EFNB2, EGR3,
EGR4, EHMT1, EIF4EBP2, EIF5B, ELK1, ELMOD1, EML1, EMSY, EMX1, EMX2, ENC1, ENOX1, EP400, EPHA3, EPHA4, EPHA5, EPHA7, EPHX4, ERBB4, ERCC6, ERFE, ERMN, ETS1, ETV1, ETV6,
EVI2B, EXOC6B, EYA3, F10, FAM110B, FAM124A, FAM135B, FAM163B, FAM193B, FAM78B, FANCA, FAP, FBN2, FEZF2, FGD3, FHIP1A, FHIP2A, FLRT2, FLRT3, FMNL2, FOCAD, FOSL2, FOXG1, FOXO1, FOXO6,
FOXP1, FRMD4A, FRMD4B, FRMD5, FRMD6, FRMD7, FRYL, FST, FXYD1, GABRD, GAL3ST3, GAS7, GATAD2A, GATAD2B, GDA, GDF7, GDPD5, GFPT2, GIPR, GJD3, GJD4, GNG7, GPC2, GPD2, GPNMB,
GPR174, GPR21, GPR26, GPR45, GPR6, GPR63, GPR88, GRAMD1B, GRIA1, GRIA2, GRIA3, GRIK3, GRIN2B, GSAP, GSDME, GSE1, GSX2, GUCY1A1, GUCY1B1, H6PD, HAS3, HDAC10, HDAC4, HDAC6, HDGFL1,
HEATR1, HEATR6, HECW1, HERC4, HES7, HGF, HIC1, HIVEP2, HIVEP3, HNRNPD, HNRNPR, HNRNPU, HOMER1, HR, HS3ST2, HSF1, HSH2D, HSPB3, HSPBAP1, HTR1F, HTR3A, HUNK, IARS1, ID2, IGF2BP1,
IGF2BP2, IGFBPL1, IGSF9, IKBKB, IKZF1, IL16, INF2, INHBA, INTS10, INTS15, INTS2, INTS9, IPO13, IPO5, ISLR2, ITGB6, ITPR1, ITPRID1, ITPRIPL1, ITSN1, IVNS1ABP, JADE3, JMJD1C, JMY, JPH1,
JPH4, KALRN, KANSL1, KAT6A, KAT6B, KCNG1, KCNH1, KCNH3, KCNIP2, KCNJ2, KCNJ4, KCNQ2, KCNQ4, KCNQ5, KCNV1, KCP, KCTD12, KCTD15, KDM2A, KDM2B, KDM5B, KDM6B, KHDRBS1, KIAA0408, KIAA0586,
KIAA1217, KIAA1549, KIAA1549L, KIF26A, KLF5, KLF7, KLHL29, KLHL34, KMT2C, KRIT1, KSR1, LANCL3, LARGE1, LARS2, LDB2, LDLRAD4, LHCGR, LHX2, LHX6, LHX8, LIMA1, LIMCH1, LINS1, LIPG, LIX1,
LMBR1L, LMNB1, LMO3, LMO4, LMO7, LNX2, LONRF1, LOXHD1, LPL, LRATD2, LRP6, LRP8, LRRC7, LRRC8D, LRRFIP1, LSMEM1, LY75, LZTS1, MAF, MAFB, MAGEB16, MAGI2, MAN1A1, MAP2K6, MAP4K5,
MARCHF4, MARF1, MAST2, MBD5, MCTP1, MDC1, MDN1, MED1, MED13, MED13L, MED14, MED23, MEF2A, MEF2C, MEF2D, MEGF9, MEIS2, MEX3A, MFSD8, MGST2, MICAL2, MIDN, MIMS2, MKX, MLIP,
MLLT3, MMP17, MN1, MOB3B, MON2, MPP2, MPPED1, MPPED2, MPRIP, MS4A7, MSL2, MSRA, MTCL3, MTSS1, MTSS2, MTUS1, MYC, MYCN, MYO1B, MYO3B, MYO9B, MYT1L, N4BP1, NAB1, NAB2,
NAT10, NAV3, NBEA, NCK2, NCKAP5, NCOA1, NCOA5, NCOA6, NCOR1, NDNF, NDRG1, NEB, NECTIN3, NEDD4L, NEIL3, NELL2, NEMP1, NETO1, NEURL1B, NEUROD2, NEUROD6, NEXN, NFE2L3, NFIA, NFIB,
NFIX, NFYA, NGEF, NIN, NINL, NIPBL, NKAIN2, NKX2-3, NLK, NOC2L, NOL4, NOL4L, NOM1, NOPCHAP1, NOS1, NOS2, NOTUM, NPAS1, NPAS2, NPFF, NPR3, NPY, NPY1R, NR1H4, NR1I2,
NR2E1, NR3C2, NR4A2, NR4A3, NRGN, NRIP1, NRP1, NRP2, NTNG2, NTRK3, NTS, NTSR1, NUAK1, NUCLEOLIN, NUP205, NUTF2, NXPH2, OC90, OGT, OLFML2B, OR10C1, OR2W1, OR4D5, OR6F1, OTUD4,
OTX1, PAK2, PAK5, PALMD, PAPOLB, PAPPA2, PARP1, PAX1, PBX1, PCDHA10, PCDHA11, PCDHA8, PCDHAC1, PCDHGA12, PCDHGB1, PCDHGB4, PCID2, PCNX1, PCYT1B, PDE10A, PDE1A, PDE2A, PDE5A, PDGFC, PDS5A,
PEAK1, PELI1, PFAS, PFKFB3, PHACTR1, PHACTR4, PHC2, PHF20L1, PHRF1, PHYKPL, PIDD1, PIK3C2B, PIK3CD, PIKFYVE, PITPNM2, PKNOX2, PLAGL2, PLEKHG2, PLEKHO1, PLK2, PLN, PLPPR5, PLXNA2, PLXNA3, PLXNA4,
PLXND1, PMEPA1, POC1B, PODN, POGZ, POLA1, POLR1B, POU1F1, POU3F1, POU3F2, POU3F3, POU5F2, PPP1R12B, PPP1R18, PPP1R1B, PPP3CA, PPRC1, PRDM10, PRDM15, PRDM16, PRDM2, PRDM8, PRIM2, PRKCA, PRKCD,
PRKCE, PRKCG, PRKD3, PRKDC, PRKX, PROKR2, PROSER1, PROZ, PRRT1, PRSS55, PTK2, PTK2B, PTPN1, PTPN12, PTPRK, PTPRO, PTX3, PUM1, PYCR1, QTMAN, R3HDM1, RAB11FIP3, RAI14, RAPGEF5, RARB,
RASGEF1B, RASGRP1, RBBP5, RBBP6, RBFOX2, RBM14, RBM24, RBM6, RCC2, RCOR1, REPS2, RFX3, RGL1, RGS6, RGS9BP, RHOU, RIN1, RIPOR2, RLBP1, RMI2, RNF111, RNF182, RNF216, RNF24, RNF44,
ROBO1, ROBO2, ROCK1, RORB, RPRML, RPS6KA5, RSPO2, RTN4R, RTN4RL2, RUNX1T1, RUNX2, RXFP1, RXRG, SAMD1, SATB1, SATB2, SBF2, SCAF4, SCAF8, SCFD2, SCN5A, SCRT2, SCUBE1, SEC14L1, SEC63,
SEL1L3, SEMA3A, SEMA3C, SEPTIN3, SERINC2, SERTAD2, SERTAD4, SERTM1, SESTD1, SETBP1, SETD1B, SETD2, SETD7, SETDB1, SEZ6, SF3B3, SFPQ, SFRP1, SGK3, SH3RF3, SHISA6, SHISA7, SHKBP1, SHQ1, SHTN1,
SIK2, SIMC1, SIN3A, SINHCAF, SIPA1L1, SIRT5, SKI, SLA, SLAIN1, SLC16A2, SLC17A7, SLC18B1, SLC22A2, SLC22A6, SLC22A8, SLC25A29, SLC25A47, SLC26A7, SLC29A3, SLC29A4, SLC38A1, SLC38A5, SLC38A6, SLC38A7, SLC4A7,
SLC5A12, SLC6A18, SLC7A6, SLCO1C1, SLCO3A1, SLCO5A1, SLIT3, SLTM, SMAD4, SMARCA2, SMARCA4, SMARCC1, SNCAIP, SNX7, SON, SORBS2, SOX1, SOX11, SOX12, SOX4, SOX5, SOX6, SP100, SP8, SP9,
SPACA6, SPEN, SREBF2, SRGAP2, SRL, SRPX, SRRM4, SSBP2, SSH2, ST3GAL1, ST6GAL1, ST6GALNAC5, ST7, STAT2, STK26, STK38, STK4, STRA6, STRA8, STX19, SUFU, SYBU, SYDE2, SYNCRIP, SYNE2,
SYNPO, SYT6, SYTL5, TAF15, TAF4, TBC1D14, TBL1XR1, TBR1, TCERG1, TDP1, TEX29, TFAP2C, TFB1M, TGFA, TGFB3, TGFBR1, THADA, THBS1, THBS3, THRB, THRSP, TIAM1, TIAM2, TIGD4, TLE4,
TMCC1, TMEM108, TMEM131, TMEM131L, TMEM44, TMEM74, TNFRSF19, TNR, TP53, TP53BP2, TP73, TRAF6, TRIM67, TRIO, TRIOBP, TRPC4, TRPV6, TSEN2, TSHR, TSHZ3, TSLIG3B, TSPAN11, TSPAN14, TSPAN18, TTC28,
TTLL4, TWNK, TXLNA, TYK2, UBA2, UBALD1, UBAP2, UBAP2L, UBASH3A, UBE2D1, UNC13A, UNC13B, UNC5A, UNC79, URB1, USF3, USP3, USP40, USP43, USP48, USP49, UTP20, UTP25, VASH2, VAV2,
VCAN, VEGFD, VEPH1, VIRMA, VLDLR, VRK1, WDR17, WDR97, WIPF3, WIZ, WNT7A, WNT7B, WWC1, XPO7, XPR1, YEATS2, YY1, ZAR1L, ZBTB10, ZBTB18, ZBTB20, ZBTB34, ZC3H13, ZC3H4, ZCCHC14,
ZDHHC23, ZEB2, ZFHX2, ZFP57, ZFTA, ZFYVE28, ZMYND8, ZNF142, ZNF221, ZNF236, ZNF384, ZNF385B, ZNF462, ZNF609, ZNF646, ZNF652, ZNF668, ZNF697, ZNF704, ZNF710, ZNRF2, ZSWIM5, ZSWIM6

Study: GSE94814
Link: https://rummageo.com/term-search?q=GSE94814
